# BRD-K79090631_CGP-60474_MCF10A_24_h_1.11_um

Organism: Homo sapiens
Source: Harmonizome dataset LINCS L1000 CMAP Signatures of Differentially Expressed Genes for Small Molecules
Set type: small molecule perturbation
Association: gene-small molecule associations by differential expression of gene following small molecule perturbation
Measurement: gene expression by L1000 assay

Increased expression (226):
1060P11.3, A2M, ABCA1, ABCG2, ACKR1, ACKR3, ACSS3, ADA2, ADD3, ADGRF5, ADH1B, ADIPOQ, AKAP12, ALDH5A1, ALDH6A1, ALDOC, ANGPTL2, ANXA9, AP3S1, APOE, AQP1, ASPN, ATG12, ATP2B1, ATP6AP1,
ATXN1, BLNK, BNIP3L, BSG, C1orf54, C2CD2L, CA12, CADM1, CALB1, CARMIL1, CCL20, CCL5, CCN2, CD34, CD3D, CD4, CD52, CD84, CD9, CD99, CDH3, CEP70, CFB, CFD, CFI,
CHI3L1, CILP, CKB, CLU, COL10A1, COL11A1, COL5A2, COL6A1, COL6A3, COLEC12, CP, CPE, CTTN, CYBA, CYP1A1, CYP2J2, DACH1, DEPTOR, DKK3, DSP, ECM1, EFEMP2, EGFL6, EGR1, EIF5A,
ENO2, ENTPD1, EPAS1, ERBB4, ESR1, EXPH5, F13A1, F2R, FABP4, FAM13A, FCGR2B, FHL1, FMO2, FRY, G0S2, GAGE3, GATA3, GNAI1, GPM6A, GPNMB, GPR37, GPX3, GSN, GSTM3, GUSBP3,
H1-2, HACD1, HBB, HGF, HILPDA, HIP1, HLA-B, HLA-DQA1, HLA-DQB1, ID4, IFI27, IFITM1, IGFBP2, IGFBP3, IGFBP5, IKZF1, IL1R1, IL2RG, IL6, IL7R, IRF9, ISG15, ITGAV, ITM2A, ITPR1,
JAM2, KCNJ2, KCNMA1, KCTD12, LDOC1, LEF1, LOX, LRRC17, LTBP1, MAGEA3, MAN1C1, MAN2A1, MDK, ME1, MECOM, MED13L, MEF2C, MEIS2, MFAP2, MMP9, MXI1, MXRA5, MXRA7, MYCN, MYLK,
NDRG1, NOX4, NTM, OPTN, P4HA1, PCK1, PDGFRA, PIK3R3, PLIN1, PLOD2, PLPP3, PLPPR4, PLVAP, PRKACB, PRSS21, PRSS23, PTGS1, PTN, PTPRC, PYCR1, QPRT, RAB17, RAMP1, RASGRP1, RBP1,
RBP4, REEP5, RELN, RETREG1, RGS5, RNASE4, SCD, SCD5, SDC2, SELENOP, SEMA3G, SERPINF1, SERPING1, SFRP4, SH3BP5, SLC16A7, SLC25A36, SLC38A1, SMA4, SPARCL1, SSR4, STC1, SULF1, TCF4, TEK,
TF, TFDP2, TFPI, THBS4, THY1, TIMP3, TMEM45A, TPP1, TRAC, TRAK2, TRBC1, TRD, TSPAN7, TXNIP, TYROBP, VAMP7, VEGFA, VTCN1, VWF, XIST, ZNF148, ZNF264, ZNF331, ZNF586, ZNF91,
ZSCAN18

Decreased expression (149):
- ADGRG2 (adhesion G protein-coupled receptor G2)
- ADRB2 (adrenoceptor beta 2)
- ADSL (adenylosuccinate lyase)
- AGTR1 (angiotensin II receptor type 1)
- AHNAK2 (AHNAK nucleoprotein 2)
- AKR1B10 (aldo-keto reductase family 1 member B10)
- AKR1C3 (aldo-keto reductase family 1 member C3)
- ALCAM (activated leukocyte cell adhesion molecule)
- ANXA3 (annexin A3)
- ARNT2 (aryl hydrocarbon receptor nuclear translocator 2)
- ASCC3 (activating signal cointegrator 1 complex subunit 3)
- ATP1B1 (ATPase Na+/K+ transporting subunit beta 1)
- BAZ1A (bromodomain adjacent to zinc finger domain 1A)
- C1orf116 (chromosome 1 open reading frame 116)
- CACYBP (calcyclin binding protein)
- CARD10 (caspase recruitment domain family member 10)
- CCNA2 (cyclin A2)
- CCT3 (chaperonin containing TCP1 subunit 3)
- CCT6A (chaperonin containing TCP1 subunit 6A)
- CDC20 (cell division cycle 20)
- CDC25A (cell division cycle 25A)
- CDC25B (cell division cycle 25B)
- CDK1 (cyclin dependent kinase 1)
- CEACAM5 (CEA cell adhesion molecule 5)
- CEBPB (CCAAT enhancer binding protein beta)
- CKS2 (CDC28 protein kinase regulatory subunit 2)
- CLTA (clathrin light chain A)
- CLTC (clathrin heavy chain)
- COPS7A (COP9 signalosome subunit 7A)
- CSE1L (chromosome segregation 1 like)
- CYP1B1 (cytochrome P450 family 1 subfamily B member 1)
- DDIT4 (DNA damage inducible transcript 4)
- DDX21 (DExD-box helicase 21)
- DNAJA1 (DnaJ heat shock protein family (Hsp40) member A1)
- DNAJB1 (DnaJ heat shock protein family (Hsp40) member B1)
- DPYSL2 (dihydropyrimidinase like 2)
- DSC3 (desmocollin 3)
- EIF2S1 (eukaryotic translation initiation factor 2 subunit alpha)
- EIF3B (eukaryotic translation initiation factor 3 subunit B)
- EIF4E (eukaryotic translation initiation factor 4E)
- EZH2 (enhancer of zeste 2 polycomb repressive complex 2 subunit)
- FABP5 (fatty acid binding protein 5)
- FBL (fibrillarin rRNA 2'-O-methyltransferase)
- FOSL1 (FOS like 1, AP-1 transcription factor subunit)
- GABRP (gamma-aminobutyric acid type A receptor subunit pi)
- GCH1 (GTP cyclohydrolase 1)
- GDF15 (growth differentiation factor 15)
- H2AZ1 (H2A.Z variant histone 1)
- HEATR1 (HEAT repeat containing 1)
- HNRNPAB (heterogeneous nuclear ribonucleoprotein A/B)
- HOXA5 (homeobox A5)
- HSP90AA1 (heat shock protein 90 alpha family class A member 1)
- HSPA1A (heat shock protein family A (Hsp70) member 1A)
- HSPA8 (heat shock protein family A (Hsp70) member 8)
- HSPH1 (heat shock protein family H (Hsp110) member 1)
- ILF2 (interleukin enhancer binding factor 2)
- IMPA2 (inositol monophosphatase 2)
- IMPDH2 (inosine monophosphate dehydrogenase 2)
- ISG20L2 (interferon stimulated exonuclease gene 20 like 2)
- JADE2 (jade family PHD finger 2)
- JMJD6 (jumonji domain containing 6, arginine demethylase and lysine hydroxylase)
- KARS1 (lysyl-tRNA synthetase 1)
- KIF14 (kinesin family member 14)
- KLF4 (KLF transcription factor 4)
- KLK11 (kallikrein related peptidase 11)
- KLK5 (kallikrein related peptidase 5)
- KPNA2 (karyopherin subunit alpha 2)
- KRT14 (keratin 14)
- KRT15 (keratin 15)
- KRT17 (keratin 17)
- KRT23 (keratin 23)
- KRT5 (keratin 5)
- KRT6B (keratin 6B)
- KRT7 (keratin 7)
- LBR (lamin B receptor)
- LDLR (low density lipoprotein receptor)
- LRRC59 (leucine rich repeat containing 59)
- MAFF (MAF bZIP transcription factor F)
- MARCKSL1 (MARCKS like 1)
- MCL1 (MCL1 apoptosis regulator, BCL2 family member)
- MCM3 (minichromosome maintenance complex component 3)
- MCM5 (minichromosome maintenance complex component 5)
- MELK (maternal embryonic leucine zipper kinase)
- MICALL1 (MICAL like 1)
- MKNK2 (MAPK interacting serine/threonine kinase 2)
- MMP2 (matrix metallopeptidase 2)
- MMP7 (matrix metallopeptidase 7)
- MTHFD2 (methylenetetrahydrofolate dehydrogenase (NADP+ dependent) 2, methenyltetrahydrofolate cyclohydrolase)
- MYBPC1 (myosin binding protein C1)
- MYC (MYC proto-oncogene, bHLH transcription factor)
- NET1 (neuroepithelial cell transforming 1)
- NOP16 (NOP16 nucleolar protein)
- NOP56 (NOP56 ribonucleoprotein)
- NPY1R (neuropeptide Y receptor Y1)
- NUP62 (nucleoporin 62)
- PCLAF (PCNA clamp associated factor)
- PCNA (proliferating cell nuclear antigen)
- PHB1 (prohibitin 1)
- PKP1 (plakophilin 1)
- PLAC8 (placenta associated 8)
- PNP (purine nucleoside phosphorylase)
- PPP2R2A (protein phosphatase 2 regulatory subunit Balpha)
- PSMD12 (proteasome 26S subunit, non-ATPase 12)
- PSMG1 (proteasome assembly chaperone 1)
- PTBP1 (polypyrimidine tract binding protein 1)
- PUF60 (poly(U) binding splicing factor 60)
- RAE1 (ribonucleic acid export 1)
- RNPS1 (RNA binding protein with serine rich domain 1)
- RRM2 (ribonucleotide reductase regulatory subunit M2)
- S100A2 (S100 calcium binding protein A2)
- S100A9 (S100 calcium binding protein A9)
- SCAND1 (SCAN domain containing 1)
- SERBP1 (SERPINE1 mRNA binding protein 1)
- SERPINB5 (serpin family B member 5)
- SFN (stratifin)
- SLC16A3 (solute carrier family 16 member 3)
- SLIRP (SRA stem-loop interacting RNA binding protein)
- SNAI2 (snail family transcriptional repressor 2)
- SNAP25 (synaptosome associated protein 25)
- SNRPB (small nuclear ribonucleoprotein polypeptides B and B1)
- SPINK1 (serine peptidase inhibitor Kazal type 1)
- STOML2 (stomatin like 2)
- SUV39H1 (SUV39H1 histone lysine methyltransferase)
- TCERG1 (transcription elongation regulator 1)
- TCN1 (transcobalamin 1)
- TCP1 (t-complex 1)
- TIMM9 (translocase of inner mitochondrial membrane 9)
- TIPARP (TCDD inducible poly(ADP-ribose) polymerase)
- TM4SF1 (transmembrane 4 L six family member 1)
- TNFRSF10B (TNF receptor superfamily member 10b)
- TRAPPC3 (trafficking protein particle complex subunit 3)
- TRIM29 (tripartite motif containing 29)
- TRIP6 (thyroid hormone receptor interactor 6)
- TUBA4A (tubulin alpha 4a)
- TUBB3 (tubulin beta 3 class III)
- TUBB4B (tubulin beta 4B class IVb)
- TUBB6 (tubulin beta 6 class V)
- TXLNA (taxilin alpha)
- TXNRD1 (thioredoxin reductase 1)
- TYMS (thymidylate synthetase)
- U2AF1 (U2 small nuclear RNA auxiliary factor 1)
- UAP1 (UDP-N-acetylglucosamine pyrophosphorylase 1)
- UBE2I (ubiquitin conjugating enzyme E2 I)
- UBE2S (ubiquitin conjugating enzyme E2 S)
- USP22 (ubiquitin specific peptidase 22)
- VAPA (VAMP associated protein A)
- VCP (valosin containing protein)
- WEE1 (WEE1 G2 checkpoint kinase)
- YBX3 (Y-box binding protein 3)
